# CRCGN015_MCF10A_48H:G17

Organism: Homo sapiens
Source: Harmonizome dataset Carcinogenome Chemical Perturbation Carcinogenicity Signatures
Set type: small molecule perturbation
Association: gene-small molecule perturbation associations by differential expression of gene following small molecule perturbation
Measurement: gene expression by L1000 assay

sirolimus 3.33 um perturbation at 48 h in MCF10A (Carcinogenome)

Increased expression (18):
- GNAI1 (G protein subunit alpha i1)
- ZW10 (zw10 kinetochore protein)
- TIMM22 (translocase of inner mitochondrial membrane 22)
- MAST2 (microtubule associated serine/threonine kinase 2)
- HMGA2 (high mobility group AT-hook 2)
- KLHL21 (kelch like family member 21)
- KNTC1 (kinetochore associated 1)
- DUSP6 (dual specificity phosphatase 6)
- POLE (DNA polymerase epsilon, catalytic subunit)
- TCFL5 (transcription factor like 5)
- MAP2K5 (mitogen-activated protein kinase kinase 5)
- MYC (MYC proto-oncogene, bHLH transcription factor)
- ZWINT (ZW10 interacting kinetochore protein)
- XDH (xanthine dehydrogenase)
- SPAG4 (sperm associated antigen 4)
- PPWD1 (peptidylprolyl isomerase domain and WD repeat containing 1)
- PAEP (progestagen associated endometrial protein)
- SOX11 (SRY-box transcription factor 11)

Decreased expression (40):
MSMO1, PSMD10, S100A8, INSIG1, NSDHL, PLS1, CDPF1, ATG4A, VIM, HSPA8, DCTN3, ATP6AP1, MLLT11, SLC2A6, IFI30, PUF60, ANXA3, MPC2, TNIP1, DDIT4, MINDY1, DBI, IDI1, SLC25A46, HERC6,
POF1B, CETN2, CLIC3, CRYZ, EOLA1, KRT14, HDHD3, TJP2, PRPF4, SLC25A5, CDK7, ATP6V0D1, RAB11FIP1, MSRB1, TM9SF3
